# CRCGN015_MCF10A_48H:N04

Organism: Homo sapiens
Source: Harmonizome dataset Carcinogenome Chemical Perturbation Carcinogenicity Signatures
Set type: small molecule perturbation
Association: gene-small molecule perturbation associations by differential expression of gene following small molecule perturbation
Measurement: gene expression by L1000 assay

naphthalene 99.3 um perturbation at 48 h in MCF10A (Carcinogenome)

Increased expression (15):
CCDC92, TOMM34, GFOD1, HBA1, SERPINB3, MMP24-AS1-EDEM2, PRSS2, TIRAP, PRKX, KIFAP3, MFSD6, LCN2, NUAK2, ETS1, PI3

Decreased expression (19):
NPDC1 HSPA1A ARPP19 PLS1 MAPK6 CSRP2 PHLDA2 ABCA2 ANXA3 HERPUD1 OARD1 PENK ZMYM2 MCM3 ZNF266 MYO5C GRN MYO5A ABR
